Experiment: DOT1L INHIBITION HUMAN GSE29828 CREEDSID GENE 1239 DOWN
Species: Homo sapiens
Database: ChEA3 benchmark signatures
Content: genes that go down after a single transcription factor is knocked out, knocked down or overexpressed (GEO study)

Genes (359):
AARS1, AGPAT5, AHCY, AHSA1, AK2, ALDOA, ANKRD27, ANXA2R, ARPC3, ASF1A, ASS1, ATF4, ATG3, ATIC, ATP5F1B, ATP5F1C, ATP5MC3, ATP5MK, ATP5PB, ATP5PF, B2M, BCAT1, BEX1, BIK, BMI1,
BOLA3, BTF3, BUB3, C1QBP, CACYBP, CALM2, CCL5, CCNG1, CCT2, CCT3, CCT4, CCT7, CCT8, CDC123, CDK6, CDKN1B, CENPW, CFD, CHCHD2, CIAO2A, CISD1, CKS1B, CKS2, CLNS1A, CNBP,
COMMD3, COPS5, COX5B, COX7A2, COXFA4, CSE1L, CSNK2B, CYC1, CYCS, DACH1, DAD1, DDIT4, DDX1, DDX21, DDX5, DECR1, DEK, DHX15, DLD, DLEU2, DNAJA1, DNAJC1, DNMT1, DPM1, DYNLL1,
EBPL, EEF1B2, EEF1E1, EIF1, EIF2S2, EIF3I, EIF4EBP1, EIF4H, ELOC, EMB, EMC2, ENO1, ENPP2, ETFA, EXOSC5, FABP5, FBL, FLT3, GABARAPL2, GAL, GAPDH, GARS1, GBE1, GCSHP5, GGH,
GHITM, GLO1, GMNN, GNA15, GPI, GTF3C6, H2AZ1, H3-3B, HADHB, HAT1, HAUS1, HLTF, HMGB1, HMGN1, HMGN3, HNRNPA2B1, HNRNPC, HNRNPDL, HNRNPF, HNRNPK, HNRNPU, HOXA9, HSP90AA1, HSP90AB1, HSPA4,
HSPA8, HSPA9, HSPB1, HSPD1, HSPE1, IARS1, IARS2, IDI1, ILF2, INSIG1, INTS13, IRF8, JUND, KCNN2, LAP3, LAPTM4B, LCP1, LDHA, LDHB, LSM4, LSM6, LYPLA1, MAD2L1, MCM2, MCM3,
MCM4, MCM6, MCM7, MDH2, MEF2C, MIF, MIR155HG, MMADHC, MORF4, MORF4L1, MRFAP1, MRPL1, MRPL13, MRPL14, MRPL15, MRPL18, MRPL3, MRPL33, MRPL36, MRPL51, MRPS18B, MRPS23, MRPS27, MRPS28, MTHFD2,
MYC, MYL12B, NAA20, NACA, NAE1, NDUFA1, NDUFA12, NDUFAB1, NDUFB4, NDUFC1, NDUFV2, NHP2, NME1, NME1-NME2, NMI, NOL11, NOL7, NOP10, NPM1, NSA2, NUCLEOLIN, NUP37, OAZ1, ODC1, OSTC,
PAICS, PAIP2, PARK7, PBK, PCBP1, PCLAF, PCNA, PDCD10, PDIA6, PFN1, PGAM1, PHB1, PHF10, PNRC2, POLE3, POLR2E, POLR2J, POLR2K, POMP, PPA1, PPP1CA, PPP1CC, PRDX1, PRDX3, PRDX4,
PRKDC, PRMT1, PRPF8, PSAT1, PSMA1, PSMA3, PSMA4, PSMA6, PSMB1, PSMB3, PSMB4, PSMB6, PSMC3, PSMC6, PSMD14, PSMD8, PSMG1, PTGES3, PTMA, PUF60, PYGL, RACK1, RAD21, RAN, RAP1B,
RBX1, RFC4, RHOA, RNASE2, RPL10A, RPL11, RPL18AP3, RPL19, RPL22L1, RPL30, RPL36AL, RPL4, RPL7L1, RPLP0, RPS15A, RPS25, RPS26, RPS27, RPS27L, RPS7, RPS8, RSL24D1, RUBCNL, SAP18, SATB1,
SCD, SEC31B, SEH1L, SELENOF, SERBP1, SETP4, SF3B6, SKP1, SLBP, SLC1A5, SLC25A3, SLC25A32, SLC25A5, SLC38A2, SLC7A5, SLIRP, SMC4, SMIM15, SMIM19, SNRPB, SNRPC, SNRPD1, SNRPD2, SNRPD3, SNRPE,
SNRPG, SOCS2, SOD1, SPIN4, SRGN, SRP9, SRSF2, SRSF9, SSB, SSBP1, SSR2, STAR, STRAP, STT3A, SUB1, TAF9, TARS1, TBCA, TCP1, TDP2, TFRC, TM9SF2, TMEM126A, TMEM14B, TMEM230,
TMEM70, TMX1, TOMM20, TOMM5, TOMM6, TOP2B, TPD52, TUBB, TUBB6, TXN, TXNDC5, TYMS, UBA2, UBB, UBC, UBE2E3, UBE2S, UBL5, UCHL3, UFC1, UQCRB, UQCRFS1, UQCRH, UQCRQ, VDAC1,
VDAC2, XPOT, YBX1, YWHAG, YWHAQ, YWHAZ, ZNF521, ZNF706, ZNG1A
